GSE104022 1 V 0 TAMOXIFEN MOUSE
Mus musculus, Enrichr library RummaGEO DrugPerturbations 2025

Study: GSE104022
Set type: genes differentially expressed after treatment with a drug or compound
Resource: https://rummageo.com/

Up-regulated or higher (838):
Usp25, Baz1b, Notch1, Ssh2, Klf3, Myocd, Ndst1, Dpy19l1, Rab14, Atl3, Card6, Tnpo2, Cmip, Wnt7a, Fam13a, Sh3d19, Septin8, Ercc5, Inpp4a, Cdc50a, Jam2, Phf1, Klhl20, Dnaja4, Rab10,
Tnks2, Matr3, Irf2bpl, Efna5, Cyth3, Ubr1, Ptbp1, Lmtk2, Map2k7, Slc38a11, Atp2a2, Edem3, Arcn1, Herpud2, Frs2, Mef2d, Mapk1ip1l, Rasa3, Dctn4, Ror2, Antxr1, Ncoa2, Bbx, Msi2, Srcap,
Dnajb9, Usp19, Tns1, Calu, Adam9, Tmem278, Tor1aip1, Rusc2, Tgfbr3, Angptl2, Dr1, Ash1l, Ankib1, Mfn2, Cpne1, Rab6b, Leng8, Bpnt2, Cdc37l1, Dpp8, Prpf8, Scaf8, Lrch3, Gigyf2, Ccdc8,
Cd164, Pdpk1, Gpm6b, Pphln1, Trim33, Uvrag, Zbtb16, Pdpr, Zfp46, Sntb2, Angptl7, Lpin1, Wasf2, Hbp1, Ddx5, Pkd2, Lcorl, Fmod, Ranbp6, Myorg, Atxn2l, Sik1, Tspyl1, Synj1, Cntn3,
Vps13c, Sptbn1, Slc71a2, Zbtb34, Cpped1, Aff4, Zfp367, Grin3a, Ddx17, Snap23, Mybpc1, Uso1, Zbtb38, Kitl, Maml1, Rad21, Psip1, Fgf10, Prrt2, Ntn1, Pcsk6, Lrp6, Nedd4, Ptpru, Zfp800,
Hmcn2, Acbd3, Ranbp2, Ltbp3, Rnf216, Gcc2, Slc25a30, Tnrc6b, Nktr, Csnk2a1, Pten, Mn1, Cacna1c, Unc13b, Elf1, Etnk1, Rnf20, Fgfr1, Npnt, Ubr7, Nfe2l1, Sp3, Arid4a, Zc3h11a, Plekha1,
Fam13b, Ubxn7, Notch3, Fbxo3, Il22ra1, Mxi1, Tom1l2, Sacm1l, Tars3, Qki, Pitpnm2, Cd200, Jmjd1c, Ppp2r2c, Smarca2, Sertad4, Narf, Boc, Tmem106b, Ago2, Sec23a, Hcfc1, Fyco1, Cobll1, Tmem201,
Trim23, Phf8, Tmod3, Shroom4, Zmynd11, Rnf44, Sorbs1, Otud6b, Sbf2, Hipk3, Birc6, Pum1, Tet3, Apcdd1, Pik3c2a, Aco1, Dpysl3, Ston1, G3bp2, Ttll2, Ubqln2, Exoc4, Cdk14, Septin7, Tnfrsf21,
Canx, Xpo7, Sash1, Mtdh, Brd10, Dlg1, Sec24b, Syngap1, Man1b1, Lypla1, Dock9, Fam168b, Tgfb3, Lman1, Tmem184c, Zbtb11, Gphn, Spred2, Pcmtd2, Dcaf7, Itga4, KIAA1217, B4galt1, Rab5a, Tmem131,
Akap13, Zcchc24, Exd2, Macf1, Pde8a, Eif4g2, Rsbn1, Slc72a1, Ppp1cb, C5ar1, Samd4, Sh3rf1, Igdcc4, Slit2, Uhrf2, Slc25a23, Necab1, Ncoa1, Mideas, Mylk, Scn3b, Fat1, Phc3, Npy1r, Sgpl1,
Sned1, Top1, Foxk1, Bmf, Arhgap35, Fibin, Pja2, Map4k4, Cdc73, Klhl9, Igsf10, Serinc1, Pygb, Tnpo3, Gpatch8, Carm1, Extl3, Filip1l, Garre1, Rnf150, Lmo7, Pcdhgc3, Setd5, Kmt5b, Oxr1,
Man2a1, Afdn, Mmrn1, Map4k3, Atp11a, Fam117b, Nek7, Spata13, Itfg1, Lrrc58, Ids, Saa4, Cped1, Far1, Rasa1, Stag2, Nbr1, Gls, Foxi3, Rsbn1l, Serac1, Dennd2a, Rasal2, Pnisr, Mtmr2,
Rps6ka5, Tef, Ep300, Golm1, Chst11, Pkd1, Bsnd, Herc2, Wnk1, Pdcd6ip, Dennd6a, Usp33, Golim4, Kmt2d, Slc35e1, Prpf4b, Rnf2, Tgfbrap1, Smim10l1, Foxo1, Megf6, Crebbp, Tm9sf3, Aff3, Dip2a,
Tnks, Hnrnpul1, Glg1, Atm, Reep3, Tmod2, Mia2, Zfp609, Ube3c, Klhl29, Kpna6, Slc25a36, SPATA31F1, Rtl9, Fam168a, Ms4a4a, Lrrk2, Epm2aip1, Snap29, Ppfibp1, Klhl41, Steap4, Nfatc2, Fam20b, Rab5b,
ZNF644, Pfas, Acvr1b, Per1, Adgrl4, Mtus1, Acox1, Jazf1, Ate1, Fgf14, Pde7b, Gtf2a1, Il31ra, Abi1, Tstd2, Ski, Zfp36l2, Zmynd8, Mon1b, Pkn2, Sel1l, Zgpat, Arhgap19, Nedd9, Rbm47,
Kpna1, Myom3, Kpna3, Cxcl12, Pdgfra, Frmd4b, Ivns1abp, Cep68, Asap2, Rb1cc1, Adamts9, Atf7, Zmat3, Ncoa5, Sh3pxd2a, Timp3, Gfm1, Cstf2t, Mme, Thrap3, Mef2a, Stard8, Kdm2a, Chp1, Rdx,
Atxn1, Slc35e3, Reck, Secisbp2l, Caprin1, Lnpep, Yme1l1, Ccdc186, Fhl5, Unc5a, Dync1li2, Pgm2l1, Fzd1, Irs2, Avpr1a, Hspa13, Cdh10, Clic4, Sp7, Btbd7, Tmem170b, Pdk4, Zfr, Spsb1, Slc39a9,
Mbnl2, Jakmip3, Lvrn, Srp72, Kbtbd7, Ireb2, Trappc10, Dag1, Tm9sf2, Dmd, Wdfy3, Aqr, Pdgfc, Tcf7l2, Ehmt1, Prkx, Rreb1, Tubgcp3, Fbln5, Rev1, Fzd7, Nfrkb, Tshz3, Trim44, Ice1,
Anks1, Rubcn, Hs2st1, Gramd4, Slc25a16, Acox3, Amfr, Zfyve26, Usp8, Hmgxb3, Dvl3, Rere, Itgam, Arhgef10, Ttll10, Peds1, Twsg1, Msrb3, Elovl5, Setd1b, Luc7l2, Slc25a42, Cttn, Atrx, Fosl2,
Casp2, Rnf6, Madcam1, Sspn, Cab39, Lrrc2, Elmod2, Mtr, Slain2, Eif4b, Fam120b, Mllt10, Bicral, Mtmr6, R3hdm1, Numb, Nek1, Fndc3b, Abcc9, Cyp26b1, Serp1, Foxj2, Unkl, Itpkb, Otud4,
Bmpr2, Cipc, Clk1, Tcf12, Bgn, Brd4, Ncoa6, Gas7, Hyal1, Mycbp2, Heg1, Ncoa4, Glul, Slc23a2, Shoc2, Atp8a1, Arhgap21, Stxbp3, Gmfb, Fam53c, Tut4, Gprc5b, Cblb, Akap10, Ankhd1,
Son, Adamts12, Spag9, Dstyk, Thrb, Dgkq, Ogt, Lztfl1, Cep104, Apc, Acap2, Txlna, Ccp110, Nnt, Gpatch2l, Marchf8, Iqsec1, R3hdm2, Add3, Setd7, Dcaf12, Crim1, Copa, Abl1, Per2,
Syap1, Asdurf, Lyve1, Ncor1, Clock, Cyp1b1, Hdac7, Notch2, Rbl2, Pdha1, C1qtnf1, Tmx1, Huwe1, Wasl, Fbxw11, Zfp526, Hhipl2, Usp22, Ssr3, Kdm3b, Gnl3l, Nos1ap, Ncor2, Rimkla, Fam120a,
Aadacl3, Hipk1, Dgat2l6, Nf2, Fto, Cdc42bpa, Bace1, Msn, Pik3c2b, Slc16a14, Acvr2a, Zfp217, BOD1L1, St3gal5, Tcerg1l, Zeb1, Ankrd52, Mmut, Kat6a, Cry1, Abi3bp, Abca9, Tmem164, Plpp4, Rassf5,
Eif4g1, Ccdc89, Naaladl2, Lmbrd2, Ggta1, Fgfr1op2, Micall1, Thoc2, Acad11, Cul4a, Slc43a2, Crybg3, Gtf3c3, Akr1e1, Rbms3, Ampd3, Tab2, Ap3b1, Pdlim5, Prrc2c, Adap2, Ptgr2, Prpf39, Lats1, Ucp3,
Prkacb, Patl1, Wdr13, Arid4b, Pdzd8, Arel1, Med13l, Tjp1, Steep1, Dpy19l4, Usp47, Mapre2, Hp1bp3, Cdh5, Galnt7, Rprd2, Iqsec2, Ube2q2, Zscan25, Myzap, Sp1, Pnpla8, Taok1, Nfat5, Txnip,
Zfp664, Dgcr8, Golph3, Pdxk, Per3, Susd6, Trappc8, Marchf6, Dclre1b, Esyt3, Phactr4, Ak3, Ctnnb1, Ppp3r1, Tm7sf3, Ptpn12, Ppfia1, Osbp, Erbin, Ipo7, Plxna1, Usp15, Arfgef2, Fcho2, Agrn,
Peli2, Mbtps1, Rcor1, Mlxip, Slf2, Jade2, Slc16a2, Ankle2, Olfml2a, Tbc1d15, Rprd1b, Zbtb1, Tmem87b, Auts2, Sbf1, Ift81, Setbp1, Sec24d, Kmt2e, Irak1, Tmx3, Mga, Kat6b, P2ry4, Atp13a3,
Dnm1l, Ubap2, Nedd1, Med12, Vcl, Bsdc1, Vps33a, Gpcpd1, Crebzf, Erlin2, Galnt2, Dmbx1, Ammecr1l, Sun1, Wac, Rassf2, Scyl2, Gas1, Adam17, Kdm4a, Snx27, Epb41l2, Golga4, Strn3, Tnrc18,
Kirrel1, Sema3e, Cttnbp2nl, Cep350, Iqgap2, Nfic, Rbm26, Pskh1, Mertk, Arhgef12, Trak1, Cpt1a, Lepr, Supt16, Ern1, Cpsf7, Gask1b, Pip4k2b, Pptc7, Gabpb2, Mier1, Dmxl1, Ccng1, Axl, Hapstr2,
Rab18, Dhx9, Gfpt1, Cic, Lamc3, Baz2a, Kansl1, Zmiz1, Stx16, Syne1, Ppp1r3a, Polr2a, Ube4b, Efnb2, Herc1, Chm, Klf13, Tmem123, Map3k3, Lats2, Zmat1, Brpf3, Klf11, Srrm1, Dusp4,
Xiap, M1ap, Klf9, Clip2, Ric1, Egflam, Ubn1, Ptbp2, Abca1, Smarcc2, Rab6a, Taf1, Ubxn2a, Gprin1, Ptprs, Svil, Rnf125, Rnf111, Bicd2, Washc4, Tmem43, Ipo9, Pik3r1, Wee1, Gli2,
Rassf3, Xylt1, POM121C, Cpeb4, Ago3, Spink7, Stk10, Pnn, Gpkow, Fam8a1, Atxn7l3b, Dusp18, Lyst, Naa50, Tlr8, Zc3h4, Nr1d2, Trio, Gdap2, Crk, Arid1b, Cdc23, Cilp, Mcam, Kansl1l,
Ctnnd1, Klhl24, Col6a3, Mia3, Zc3h7b, Mroh6, Epas1, Ccser2, Ptk7, Add1, Acbd5, Ogfod1, Arid5b

Down-regulated or lower (960):
Ndufb8, Nudt14, Rfng, Rpl35a, Gabarap, Nudt2, Rpl36, Paf1, Tmem222, Pet100, Serf2, Rpl34, Nat9, Ak2, Hint2, Tmem141, Rpl10, Rnaseh2b, Wdr74, Usp50, Rpl18a, Mrps18b, Taf10, Mthfs, Rps15,
Crip2, Sem1, Ddrgk1, Ubxn1, Rpl39, Tspear, Banf1, Atp5pb, Guca2a, Eif3i, Adora2b, Nab2, Rps5, Atf4, Bcas2, Ubl7, Gnl1, Gnb2, Ciao2b, Chchd10, Sf3b5, Rplp0, Rnasek, Aars1, Myl12b,
Psma2, Prpf31, Atp6v1f, Sdhaf1, Eif3h, Rplp1, Rpl22l1, Crb3, Zfp771, Nop53, Macroh2a1, Sec14l2, Dpcd, Rpl4, Ccdc124, Trnau1ap, Atox1, Ly6d, Il17rc, Wnt10a, Cnn2, Tma7, Stk11, Uqcrq, Ndufs8,
Rpl26, Stx8, Chchd2, Mlf2, Commd2, Fdps, Tmem134, Tekt5, Pcyt2, Lamtor2, Timm50, Mrpl43, Eif3m, Rtf2, Atp5f1d, Rpl23, Asns, Slc2a6, Atp5me, H3-3A, Pomp, Mrpl33, Rpl8, Arl2, Comt,
Cox6c, Ctu2, Cdc42ep5, Msto1, Eif2b2, Eny2, Hras, Mbd3, Ssr4, Ergic3, Fam32a, Mrpl17, Psmb3, Slc25a28, Ssu72, Chchd7, Pfn1, Eef1a1, Naca, Fam25a, Rpl32, Lnp1, Yars1, Snrpb, Polr2e,
Cox6b1, Sil1, Mgarp, Nol12, Tbcb, Rps11, Nop10, Nudt8, Ndufv2, Urm1, Trim28, Lsm6, Rpl11, Hes1, Gng5, Psme2, Tspo, Sap30, Rplp2, Rab1b, Vma22, Mpst, Gale, Lsm4, Sarnp,
Nelfe, Rbx1, Apoe, Cope, Frg1, Snrpc, Rps10, Mrps9, Psmb2, Nudc, Pnkp, Dmac1, Slc3a2, Dctpp1, Rpsa, Ndufa11, Ewsr1, Atp5mg, Timm13, Tmem50a, Sys1, Psmd13, Tarbp2, Tgm3, Gpx4,
Snf8, Ndufb10, Uqcc3, Rpl13a, Ube2m, Kars1, Rce1, Lgals7, Sumo1, Psmb6, Atp5mk, Pin4, Bri3, Rtcb, Atp5f1e, Eif3g, Coa3, Ptpa, Cdc37, Cox7b, Cenpm, Anapc13, Psmb1, Trappc2l, Anp32b,
Sec61g, Lypla2, Uimc1, Uxt, Lmo4, Dynll1, Polr1g, Trir, Psmd8, Imp3, Mvk, Tle5, Mospd3, Mrto4, Smarcb1, Lsm2, Rps18, Rps7, Epn1, Tmsb10, Hmga1, Slc5a11, Rps27a, Park7, Eif3d,
Guk1, Snrpa, Fau, Hnrnpa0, Timm10b, Utp3, Hmox2, Hes6, Tomm40, S100a6, Rex1bd, Pcbp1, Ldha, Mvb12a, Ppib, Fth1, Rfxap, Slc35b2, Rnaseh2c, Mea1, Bsg, Inka1, Lage3, Tmem242, Eif5a,
Rps19bp1, Znhit1, Fis1, Psma4, Timm8b, Alad, Cox7a2, Apoc1, Ube2j2, Npm3, Supt4a, Pdap1, Naa38, Slc39a7, Elob, Pld3, Hspe1, Epop, Apex1, Mrps12, Nsfl1c, Gmppa, Avpi1, Phax, Arpc3,
Rpl35, Ferry3, Cenpx, Osgep, Timm17a, Ncaph2, Fxyd3, Rrp1, Mrpl52, Rnf126, Ndufa8, Sap30l, Fcf1, Ppp1r11, C1qbp, Ptcd2, Rpl41, Clic1, Ndufa13, Mrpl11, Rps3, Med8, Eef1d, H13, Tmem234,
Rpl31, Mrpl23, Phf5a, Pigx, Rps21, Rpl10a, Aatf, Lgals3, Arl6ip4, Snrpd2, Dpy30, Cnpy2, Csnk1g2, Sack1f, Atp6v0c, Sec61b, Mrps14, Lamtor5, Slc61a1, Spint2, Atp5mc1, Metrnl, Phb1, Aurkaip1, Plpp2,
Lsm3, Rpl27a, Prelid1, Pebp1, Ndufc2, Sf3b4, Fam174c, Rpl5, Nubp2, Ddt, Ndufb7, Llph, Tfpt, Babam1, Pfdn5, Snrnp27, Rpl19, Svbp, Lrrc42, Pdcd6, Ranbp1, Atg4d, Cdk4, Eif4ebp3, Nr2f6,
Safb2, Rwdd1, Ube2r2, Esrra, Chaf1b, Hnrnpl, Ssbp4, Them6, Timm17b, Mrps16, Bad, Mgst3, Khk, Nudt9, Mdp1, Prr13, Utp11, Psmd4, Tmem238, Rhov, Rps20, Uqcr11, Rps29, Rnf187, Ap2s1,
Uqcr10, Nudt6, Smdt1, Tmem208, Srp14, Drap1, Ccs, Tmem147, Cdk5rap3, Rpl22, Napa, Prkcsh, Tomm5, Emc10, Dctn3, Krtdap, Tomm7, Atp5po, Akr1a1, Acd, Mtres1, Etfb, Polr2f, Cdk15, Zfand2b,
Mrps18c, Gadd45b, Pheta1, Higd2a, Kdelr1, Nr2c2ap, Lmna, Rps25, Commd9, Dnah14, Gemin7, Atp6v1g1, Nsmce3, Rps28, Naxe, Ino80e, Denr, Rpl30, Hspbp1, Phpt1, Otulin, Rhog, Abracl, Fam221b, Rps19,
Ccdc12, Prxl2b, S100a14, Mcrs1, Mrpl46, Marcksl1, Mrpl51, Elof1, Mfge8, S100a11, Cox17, U2af1, Micall2, Nsa2, Rpl13, Trappc1, Scand1, Tmem223, Cox6a1, Stap2, Mif, Bcl7c, Hint1, Ift20, Lsm7,
Msrb1, Ndufb9, Commd1, S100a16, Nhp2, Pin1, R3hcc1, Lsm5, Mrpl21, Map2k2, Gtf2h5, Paqr4, Pop7, Snrpg, Rbis, Ddit3, Bcam, Rbfa, Nt5c, Atp5pf, Ndufs6, Ccdc184, Cenps, Ascc1, Bag1,
Taf13, Eef1b2, Mbd2, Mtch1, Rpl21, Pfdn6, Cox4i1, Use1, Gtf2h4, Apba3, Cuedc2, Rpl18, Atp6v0e, Ndufa1, Acadvl, Psme3ip1, Pias4, Phf23, Uqcrh, Atp5mc3, Eif4a1, Igsf11, Gar1, Tmem160, Rprm,
Dad1, Eif4a3, Rps2, Hsbp1, Med10, Ybx1, Vamp8, Micos13, Mrpl54, Eif3f, Rpgrip1, Tubb6, Uqcc2, Capzb, Rps8, Sdr39u1, Med11, Cops6, Ubald2, Fkbp2, Dbi, Sra1, Tomm20, Rpl37a, Ndufa3,
Adprs, Prex2, Hnrnpab, Ptov1, Syce2, Srp9, Ndufb5, Cib1, Mrpl4, Rps4x, Fbl, Aamp, Dctn6, Lsr, Nudt1, Snrpe, Hmg20b, Rpl36a, Rpl36al, Atp5if1, Pfdn4, Ppp3ca, Mrpl45, Ppp1r35, Tsen34, Raly,
Nudt22, Ctdnep1, Atp1b3, Ciapin1, Antkmt, Snrnp40, Prcc, Qng1, Adrm1, Aopep, Ankrd37, Mrpl2, Magohb, Med28, Arpp19, Micos10, Nsmce1, Cenpb, Ptms, Cox5b, Polr1d, Atp5mj, Pdgfa, Cct7, Zfpl1,
Ier2, Rpl23a, Gpx1, Ost4, Clta, Mrpl13, Anapc11, Tuba1c, Ddx49, Calr, BOLA2B, Nkx3-1, Rrp7a, Chmp4b, Nenf, Ulk4, Lyar, Nphs1, Idnk, Psmc4, Yif1a, Vps72, Nmral1, Tmem258, Mdh2,
Phb2, Selenow, N4bp3, Rp9, Lsm8, Prmt1, SERHL2, Pmf1, Dpm2, Arpc4, Ptgs1, Mtarc2, Ndufa10, Cuta, Ppdpf, Psme1, Aarsd1, Ggct, Sap25, Atf5, Pelo, Hoxb7, Ndufb3, Lmntd2, Txndc17,
Bloc1s1, Ankrd22, Selenoh, Rpl3, Manbal, Mrps24, Dazap1, Snrpa1, Brk1, Mrpl18, Cdc42ep1, Ltb4r1, B3galt6, Bok, Ppie, Rpl14, Rfc2, Haus7, Sdf2, Polr3h, Rab5if, Mydgf, Rtraf, Rpl29, Ppia,
Tmem102, Krtcap3, Rpl6, Rps6, Rps26, Myl6, Fibp, Nfkbil1, Or6a2, Otub1, Cox8a, Trappc6a, Polr2j, Thap7, Rps27l, Mrps26, Rps16, Prss53, Cox7a2l, Gpr37, Zfp821, Ndufa2, Sf3b6, Snrpb2, Atp5f1c,
Blvrb, Rpl27, Shkbp1, Sgf29, Rps9, Pabpn1, S100a1, Orai1, Mrpl53, Lamtor4, Eif3k, Uqcrc1, Rnf7, Asl, Dynlrb1, Mrpl14, Gmfg, Dxo, Ccl27a, Mrpl36, Get4, Ndufv1, Trappc3, Pstpip1, Hsd17b8,
Slirp, Prdx1, Yif1b, Pih1d1, Ndufs7, Pes1, Whr1, Aup1, Naa10, Rpl12, Faap20, S100a10, Romo1, Vcf1, Parl, Ndufc1, Wdr89, Mrps34, Mrpl12, Trpt1, Mrps7, Sdhc, Cltb, Srrd, Puf60,
Hmbs, Rpl7a, Zfp385a, Map1lc3a, Ntmt1, Slc25a39, Dapk3, Eloc, Sac3d1, Atp5pd, Ubald1, Usf1, Rpl28, Rexo2, Ncbp2as2, Rps23, Spcs1, Srsf9, Ssna1, Eif6, Pold4, Ppih, Krt5, Cebpd, Txn1,
Pdcd5, Trappc4, Jtb, Anxa2, Ppp1r14b, Fam98c, Ccdc24, Stard10, H2ax, Rps14, Samm50, Eif5b, Urod, Rps15a, Chd4, Plp2, Cycs, Hnrnpa3, Atp6v0b, Psmc3, Ilkap, Jpt1, Sftpd, Sec11a, Brms1,
Ankrd54, Nedd8, Chmp2a, Rpl24, Rfc5, Ten1, Psma7, Rps13, Ap1s1, Mrpl20, Get3, Krtcap2, Cox7c, Mpv17l2, Mpnd, Ppp4c, Ndufb11, Ppp1ca, Stx4a, Bex3, Ndufb2, Capg, Tmem259, Vps28, Ubl5,
Gtf2f2, Yipf2, Mtch2, Arhgdia, Cfdp1, Mrpl48, Cdc42se1, Pop5, Eif4h, Rpl17, Coxfa4, Rpl15, Ndufv3, Klf10, Rnps1, Rabac1, Akt1s1, Aldh1b1, Pcdhgc4, Znhit2, H2az2, Sod1, Psmb10, Uqcrb, Pef1,
Fkbp8, Rpl7l1, Arf5, Med29, Wbp1, Snrpd1, Copz1, Csrp1, Sf3a2, Gipc1, Mrps21, Cox5a, Nectin2, Adissp, Ogfr, Tmem256, Clpp, Vti1b, Prpsap1, Rhbdd3, Snrpf, Mrpl24, Ntan1, Abhd17a, Stub1,
Mcrip1, Mrpl57, Tomm6, Oaz1, Uqcc5, Epha5, Ndufb1, Tmed9, Edf1, Alg5, IFI27L2, Arln, Psmb7, Foxq1, Pqbp1, Pdcd2, Lypd3, Rps24, Eef1g, Ndufa5, Fuom, Rack1, Dpm3, Rpl7, Abhd11,
Trmt112, Tuba1b, Id1, S100a13, Emg1, Ebp, Fuca1, Rab24, Hypk, Emd, Rbm42, H2aj, Ndufs5, Zbtb17, Prdx2, Btf3, Ufc1, Glo1, Rps3a1, Hcfc1r1, Nr1h2, Ndufb4, Naxd, Tsr3, Dpm1,
Cct5, Marchf9, Rnaseh2a, Mrpl30, Ubxn6, Ube2v1, Ptrh2, Cdk2ap2, Mrpl41, Tacr1, Tbca, Cdkn2b, Hagh, Grhpr, Cfl1, Psmb4, Rpl38, Psmd9, H2az1, Zbtb8os, Ubd, Bacc1, Tpgs1, Vcp, Ssr2,
Stmp1, Nfkbib, Nrtn, Smim8, Ndufb6, Ndufa7, Pafah1b3, Higd1a, Pgls, Polr2i, Upp1, Rpp25l, Pam16, Psenen, Snx22, Sh3bgrl3, Cops9, Polr1c, Gtf2f1, Mrpl28, Prdx5, Capza1, Rhbg, Chchd1, Wdr83os,
Atp5mf, Ndufs3, Gtpbp6, Tex264, Rps17, Rpl9, Erp29, Rbm8a, Pfdn1
